CPC004 HT29 6H-prochlorperazine edisylate-10.0
Homo sapiens, Enrichr library LINCS L1000 Chem Pert

Set type: genes differentially expressed after treatment with a drug or compound
Resource: https://clue.io/

Up-regulated or higher (35):
- CBFA2T2 (CBFA2/RUNX1 partner transcriptional co-repressor 2)
- AMT (aminomethyltransferase)
- BATF (basic leucine zipper ATF-like transcription factor)
- CACYBP (calcyclin binding protein)
- DSG2 (desmoglein 2)
- ASB8 (ankyrin repeat and SOCS box containing 8)
- BCL6 (BCL6 transcription repressor)
- NOTCH1 (notch receptor 1)
- ADH5 (alcohol dehydrogenase 5 (class III), chi polypeptide)
- FKBP1A (FKBP prolyl isomerase 1A)
- CLCN7 (Cl-/H+ antiporter 7)
- ITCH (itchy E3 ubiquitin protein ligase)
- WASF3 (WASP family member 3)
- DEPDC1 (DEP domain containing 1)
- ARHGAP28 (Rho GTPase activating protein 28)
- IFNA2 (interferon alpha 2)
- CACNA1I (calcium voltage-gated channel subunit alpha1 I)
- F3 (coagulation factor III, tissue factor)
- CA12 (carbonic anhydrase 12)
- GNA15 (G protein subunit alpha 15)
- DBP (D-box binding PAR bZIP transcription factor)
- NR0B2 (nuclear receptor subfamily 0 group B member 2)
- NAXD (NAD(P)HX dehydratase)
- C6orf47 (chromosome 6 open reading frame 47)
- MNAT1 (MNAT1 component of CDK activating kinase)
- DOCK6 (dedicator of cytokinesis 6)
- CRY2 (cryptochrome circadian regulator 2)
- ECEL1 (endothelin converting enzyme like 1)
- EP400 (E1A binding protein p400)
- CDK10 (cyclin dependent kinase 10)
- BABAM2 (BRISC and BRCA1 A complex member 2)
- ATF4 (activating transcription factor 4)
- ACTG1 (actin gamma 1)
- NR0B1 (nuclear receptor subfamily 0 group B member 1)
- CCND3 (cyclin D3)

Down-regulated or lower (34):
- PPP2R5B (protein phosphatase 2 regulatory subunit B'beta)
- ZSCAN32 (zinc finger and SCAN domain containing 32)
- APBA1 (amyloid beta precursor protein binding family A member 1)
- IGFBP1 (insulin like growth factor binding protein 1)
- ACSF2 (acyl-CoA synthetase family member 2)
- PHKA1 (phosphorylase kinase regulatory subunit alpha 1)
- HUNK (hormonally up-regulated Neu-associated kinase)
- HLA-DRA (major histocompatibility complex, class II, DR alpha)
- IFT122 (intraflagellar transport 122)
- POU4F2 (POU class 4 homeobox 2)
- TMEM230 (transmembrane protein 230)
- ACKR4 (atypical chemokine receptor 4)
- ENPP1 (ectonucleotide pyrophosphatase/phosphodiesterase 1)
- ADARB1 (adenosine deaminase RNA specific B1)
- PPIA (peptidylprolyl isomerase A)
- ITPR2 (inositol 1,4,5-trisphosphate receptor type 2)
- PKLR (pyruvate kinase L/R)
- CDC14B (cell division cycle 14B)
- OGT (O-linked N-acetylglucosamine (GlcNAc) transferase)
- NPEPL1 (aminopeptidase like 1)
- GGCX (gamma-glutamyl carboxylase)
- COL4A3 (collagen type IV alpha 3 chain)
- WASHC3 (WASH complex subunit 3)
- SYNRG (synergin gamma)
- RTN3 (reticulon 3)
- NOP14-AS1 (NOP14 antisense RNA 1)
- L1CAM (L1 cell adhesion molecule)
- PPFIBP2 (PPFIB scaffold protein 2)
- IPO7 (importin 7)
- ASF1A (anti-silencing function 1A histone chaperone)
- APMAP (adipocyte plasma membrane associated protein)
- REEP4 (receptor accessory protein 4)
- NR2E3 (nuclear receptor subfamily 2 group E member 3)
- KIF3B (kinesin family member 3B)
